# Up-regulated Genes In Striatum Of 10 Mon HD Q175 Mice Vs Q20 PMID26900923

Organism: Mus musculus
Source: Enrichr library HDSigDB Mouse 2021
Set type: gene signatures collected for Huntington's disease research
Resource: https://www.hdinhd.org/

Genes (1740):
A2m, Aagab, Aamp, Aatf, Abca7, Abcb10, Abcb4, Abcf2, Abhd5, Acaca, Acadvl, Acat1, Acot1, Acot10, Acot7, Acox3, Acsl5, Actr10, Acy3, Ada, Adam18, Adam9, Adamts6, Adgrg2, Adh5,
Adi1, Adnp, Ado, Adprh, Afmid, Agk, Agps, Ahrr, Aifm2, Aig1, Aip, Akain1, Akirin1, Akr1a1, Aldh3a2, Alg2, Alg9, Alkbh4, Amacr, Amfr, Ammecr1l, Anapc2, Anapc5, Anapc7, Ankra2,
Ankrd39, Ankrd45, Ankrd49, Anp32e, Antkmt, Anxa3, Anxa5, Anxa6, Anxa7, Anxa9, Ap1s3, Ap2s1, Apbb2, Aplp1, Apmap, Apold1, Apool, Aqp11, Arb2a, Arfip1, Arhgap17, Arhgdig, Arhgef25, Arl13b, Arl16,
Arl5a, Arl5c, Arl6ip4, Arl6ip5, Armc3, Armc5, Armcx1, Armcx2, Armcx5, Arpc1b, Arpc5, Arrdc1, Arrdc2, Arsb, Asap3, Asb1, Asb13, Asb7, Asb8, Asf1b, Ash2l, Asl, Asns, Aspdh, Asxl3,
Atad1, Atad2b, Atat1, Atcay, Atf3, Atg4b, Atg4c, Atl1, Atl3, Atox1, Atp10b, Atp10d, Atp6ap1, Atp6ap1l, Atp6v0a1, Atp6v1a, Atp6v1b2, Atp6v1f, Atp6v1g1, Atp9a, Atraid, Atxn10, AW551984, B2m, B3galnt1,
B3gat1, B4galnt4, B4galt6, B4galt7, Bag2, Bak1, Bbx, Bcap31, Bcar1, Bcas2, Bche, Bckdk, Bcl10, Bcl2l11, Bcl7c, Bcor, Bdh1, Bend3, Bet1, Bex1, Bex3, Bid, Bivm, Blcap, Bmi1,
Bmp4, Bnip2, Bpnt1, Brca1, Brf2, Brinp3, Brms1l, Bscl2, Btbd6, Btd, Btf3, Bub3, Bysl, C1qtnf6, Cab39, Cacna2d1, Capg, Caprin2, Card19, Carhsp1, Cast, Cblb, Cbx4, Cbx8, Cc2d1a,
Ccar1, Ccdc120, Ccdc122, Ccdc126, Ccdc127, Ccdc138, Ccdc148, Ccdc177, Ccdc32, Ccdc43, Ccdc47, Ccdc50, Ccdc71l, Ccdc86, Ccdc87, Ccdc9b, Cchcr1, Ccl3, Ccl4, Ccl5, Ccn1, Ccndbp1, Ccni, Ccnq, Ccs,
Cct2, Cct3, Cct4, Cct6a, Cct8, Cd14, Cd200, Cd44, Cd52, Cd74, Cd82, Cd9, Cd99l2, Cdc20, Cdc23, Cdc42, Cdc45, Cdc50a, Cdc50b, Cdca2, Cdh15, Cdh18, Cdh22, Cdip1, Cdipt,
Cdkl1, Cdkl2, Cdkn1c, Cdkn2a, Cdr2, Cdr2l, Cebpb, Cebpd, Cela1, Cenpb, Cenpl, Cenpt, Cep164, Cep192, Cep76, Cep97, Cetn2, Cfap184, Cfap298, Cfap410, Cggbp1, Ch25h, Chadl, Chaf1a, Chaf1b,
Chd3, Chdh, Chit1, Chm, Chmp2b, Chmp7, Chp1, Chp2, Chpf2, Chrna5, Chtf18, Chuk, Cibar1, Cimap1d, Cip2a, Cisd2, Cisd3, Cited2, Cks1b, Clba1, Clcn3, Clcn4, Cldn14, Clec2l, Clec7a,
Clip3, Cltb, Clvs2, Cmas, Cmc1, Cnot8, Cnp, Cnpy4, Cnrip1, Cntn6, Cntrl, Cog6, Cog8, Col2a1, Col5a3, Col6a2, Col9a2, Col9a3, Commd1, Commd2, Commd5, Commd7, Commd8, Commd9, Cope,
Cops5, Cops8, Coq10a, Coq3, Coq7, Coro1a, Coro1c, Cox16, Cox19, Cox6a1, Cox6b2, Cpa5, Cpox, Cptp, Crebzf, Csde1, Cse1l, Csf2ra, Csnk1a1, Csnk1d, Csnk2a1, Cst7, Ctbp1, Ctdp1, Ctf1,
Ctsl, Ctss, Ctsz, Cttn, Cttnbp2nl, Ctu2, Ctxn2, Cul4a, Cul5, Cwc27, Cxcl10, Cxxc4, Cyb5r1, Cyb5r2, Cyb5r3, Cyba, Cybb, Cybc1, Cyc1, Cyp27a1, Cyp39a1, Cyp4x1, Cyp7b1, Cyth1, Cyth2,
Czib, Dach2, Dact3, Dancr, Daxx, Dbnl, Dcaf5, Dck, Dctn2, Dctn4, Dcx, Ddc, Ddr1, Ddx1, Ddx21, Ddx25, Ddx31, Ddx5, Ddx52, Ddx54, Ddx60, Deaf1, Dedd2, Degs1l, Depdc7,
Depp1, Dera, Derl1, Dgcr6, Dgka, Dgke, Dhdds, Dhrs1, Dhrs4, Dhx37, Dhx57, Dipk1b, Dipk2a, Dis3l, Dlat, Dld, Dleu7, Dmrta1, Dnaaf2, Dnajc12, Dnajc15, Dnm1l, Dock9, Dok7, Dolk,
Dph3, Dpp10, Dpyd, Dsel, Dsg2, Dsp, Dstn, Dtl, Dus2, Dusp15, Dusp16, Dusp23, Dusp3, Dusp5, Dyrk1a, Dzip1, E2f2, E2f3, Ebpl, Ece2, Ech1, Echdc2, Eci3, Eda2r, Edem1,
Eed, Eef1a1, Eef1e1, Eefsec, Efemp2, Efna2, Ehd3, Ehd4, Eid1, Eid2, Eif1b, Eif2ak1, Eif2ak2, Eif2b4, Eif2s2, Eif3e, Eif4a2, Eif4g2, Eif6, Elavl3, Elf1, Ell2, Elmo3, Eloa, Elof1,
Elovl4, Elp2, Emd, Emilin2, Emx2, Emx2os, En2, Enkd1, Enkur, Enpp1, Enpp3, Enpp6, Ensa, Eola1, Epm2a, Ercc3, Ercc8, Ergic3, Etf1, Etfdh, Etv1, Evi2a, Exd2, Exoc7, Exog,
Exosc2, Exph5, Eya1, Eya4, Faah, Faf1, Fah, Fahd1, Fahd2a, Faim2, Fam107b, Fam117b, Fam169a, Fam174a, Fam185a, Fam204a, Fam219b, Fam32a, Fam3c, Fam53c, Fam76b, Fancg, Fat1, Fbl, Fbxl5,
Fbxo21, Fbxo22, Fbxo28, Fbxo34, Fbxo44, Fcf1, Fcgr2b, Fech, Fen1, Fez2, Fgd3, Fgf1, Fgfr4, Fibin, Fignl1, Fkbp14, Fkbp1b, Fkbp7, Flcn, Flnc, Flot1, Flot2, Flvcr1, Fmc1, Fnta,
Folh1, Foxp4, Fsd1l, Fstl5, Fut10, Fxyd7, Fyn, Fyttd1, Gale, Galk1, Galk2, Galns, Galnt10, Galnt4, Galnt6, Gap43, Gapdhrt2, Gas2, Gata6, Gatd1, Gbp11, Gca, Gclm, Gcsh, Gdap1l1,
Gdi1, Gdpd1, Gdpgp1, Gemin7, Gfap, Gfra4, Ginm1, Gipc1, Glb1, Gle1, Glod4, Gmnn, Gmppb, Gmpr2, Gnai1, Gnai2, Gnb1, Gnb4, Gng11, Gng12, Gng3, Golga7, Golph3, Golt1b, Gorasp2,
Gosr1, Gpaa1, Gpatch2, Gpc1, Gpd1l, Gpd2, Gpkow, Gpr137, Gpr137b, Gpr149, Gpr15, Gpr176, Gpr21, Gpr22, Gpr45, Gpr62, Gpr65, Gpr84, Gpr85, Gprasp1, Gprasp2, Gprasp3, Gpsm2, Gpx1, Greb1l,
Grhpr, Grk4, Grn, Grpel2, Gsn, Gspt2, Gstm4, Gsto1, Gtf2a1, Gtf2b, Gtf2h5, Gtf3a, Gtf3c6, Gtse1, Guf1, Guk1, Gulp1, Gusb, H2ac13, Hacl2, Hadha, Has1, Haus4, Hcar2, Hdac1,
Hdhd3, Herpud2, Hes6, Hexim1, Hexim2, Hfe, Higd2a, Hip1r, Hira, Hk1, Hmces, Hmg20b, Hmgb1, Hmgn3, Hnrnph2, Homez, Hook2, Hoxa7, Hoxc4, Hoxc5, Hoxc6, Hpgd, Hps6, Hsd17b11, Hsd17b4,
Hsdl2, Hspa13, Hspa2, Hspa8, Hspb6, Htr2c, Htra2, Htra3, Hyal2, Ica1, Icam4, Idh3a, Idnk, Ids, Ifi44, Ifit1bl1, Ifit2, Ifngr2, Ift22, Ift52, Ift74, Ift80, Igsf3, Ik, Ikzf5,
Il11, Il12rb1, Il13ra1, Il17b, Il17rb, Impa1, Impdh2, Incenp, Ino80e, Insm1, Insyn2b, Ints14, Ints6, Ireb2, Irf2, Irf3, Irf7, Irx5, Isl1, Islr2, Itga4, Itgad, Itgav, Itgax, Itk,
Itm2b, Itprid2, Jam3, Jkamp, Jmjd4, Jpt2, Kank1, Kansl1, Kat14, Kat2b, Kazald1, Kbtbd7, Kcng1, Kcnq4, Kcnu1, Kdelr2, Kdf1, Kdm6b, Kif11, Kif20a, Kif7, Kif9, Kifap3, Kifbp, Kifc5b,
Kiz, Klc1, Klf14, Klf8, Klhdc2, Klhdc3, Klhl12, Klhl14, Klhl20, Klhl4, Klhl5, Klhl9, Krcc1, Krt12, Krt20, Lad1, Lamc2, Lamp2, Lancl2, Laptm4a, Lca5, Lcmt2, Lcp1, Lctl, Ldlrad3,
Letm1, Lgals1, Lgals2, Lgals3, Lgals3bp, Lgals8, Lgalsl2, Lgi1, Lhfpl2, Lhfpl5, Limd1, Limk2, Lin28b, Lipe, Lipg, Lipt2, Lman2l, Lmbr1, Lmx1b, Lpcat2, Lpo, Lratd1, Lrp11, Lrrc14, Lrrc4,
Lrrc41, Lrrc55, Lrrc57, Lrriq3, Lrrn1, Lrrn3, Lsm12, Ltbp4, Ltk, Ltv1, Ly86, Lypla1, Lypla2, Lzts2, Macrod1, Macroh2a2, Mad2l1, Maea, Maf1, Mafk, Maged1, Maged2, Magee1, Maip1, Man1b1,
Map2k3, Map3k7, Mapda, Mapk8ip2, Mapkapk2, Mapre1, Mapre3, Marchf2, Marchf5, Marchf8, Marcks, Marcksl1, Mastl, Matn2, Mblac1, Mblac2, Mbtps2, Mcl1, Mcm2, Mcm6, Mdh2, Mdm2, Mdp1, Mea1, Mecr,
Med11, Med19, Meis1, Mesd, Metap2, Mettl15, Mettl26, Mettl27, Mfsd11, Mfsd6, Mgarp, Mgat2, Mgst2, Mgst3, Micu1, Mid2, Mief2, Mif4gd, Mindy1, Mindy3, Minpp1, Mir100hg, Mir22hg, Mir412, Mis12,
Mlh3, Mlip, Mllt11, Mmadhc, Mmp12, Mnat1, Mns1, Mob3b, Mog, Mon1a, Morf4l1, Morf4l2, Mphosph6, Mri1, Mro, Mrpl2, Mrpl20, Mrpl28, Mrpl39, Mrps11, Mrps23, Mrps34, Msh2, Msh3, Msl3,
Msrb2, Msrb3, Msto1, Mtap, Mtln, Mtmr6, Mtrr, Mtx2, Mvk, Mx2, Myadm, Mybl1, Myd88, Myl6b, Myo1c, Myo1e, Naa10, Nacad, Nagk, Nap1l2, Nap1l3, Naxe, Nbdy, Ncaph, Nceh1,
Nck2, Nckap5, Nckipsd, Nde1, Ndfip1, Ndrg3, Ndst3, Ndufa8, Ndufb6, Ndufc2, Nek7, Nell2, Nenf, Nfatc2ip, Nfe2l3, Nfkb2, Nfxl1, Nfya, Nfyc, Ngly1, Nicn1, Nif3l1, Ninj1, Nipsnap1, Nipsnap3b,
Nkap, Nkpd1, Nkx2-2, Nkx2-3, Nkx6-1, Nme2, Nmi, Noa1, Nod1, Nol11, Nol3, Nop14, Nop16, Nova1, Nox4, Npat, Npdc1, Nphp1, Nploc4, Npr2, Npy1r, Nqo1, Nr1h2, Nr2c2ap, Nr3c2,
Nrn1, Nsfl1c, Nsl1, Nsun7, Nt5c, Nucb1, Nudt1, Nudt12, Nudt13, Nudt19, Nudt4, Nudt6, Nup133, Nup43, Nup93, Nyap1, Ola1, Olfm2, Olfm3, Olig1, Omg, Onecut1, Onecut2, Oprl1, Orc2,
Ormdl1, Osbpl10, Osbpl11, Osbpl5, Otud1, Otud7b, Oxtr, P2rx4, P4ha3, P4htm, Pafah1b1, Pafah1b2, Paip1, Pak1, Pak2, Palm3, Papss1, Parp11, Parp12, Parp4, Parp8, Parp9, Pax2, Pax6, Pbp2,
Pcbd2, Pcbp1, Pcbp4, Pcdh10, Pcdh11x, Pcdh15, Pcdh19, Pcdh20, Pcdhb16, Pcdhb17, Pcdhb18, Pcdhb19, Pcdhb2, Pcdhb22, Pcdhb3, Pcdhb4, Pcdhb7, Pcdhga1, Pcdhga2, Pcdhga4, Pck2, Pcna, Pcnp, Pcnx4, Pcyox1,
Pcyt1b, Pdcd1, Pdcl, Pde4d, Pdha1, Pdik1l, Pdk1, Pdk4, Pex10, Pex11b, Pex13, Pex14, Pex19, Pfkl, Pfn2, Pgam5, Pgap4, Pgc, Pgd, Phactr4, Phb2, Phf10, Phf2, Phf20, Phf6,
Phlda1, Phyh, Pid1, Pigf, Pih1d1, Pik3r5, Pip4k2c, Pithd1, Pla2g4a, Plaa, Plau, Plek, Plekha1, Plekha2, Plekhh2, Plk3, Plk4, Plpp1, Plpp2, Plppr2, Plxnb3, Pmf1, Pmm2, Pmpcb, Pmvk,
Pnmt, Pnpo, Poc1a, Poglut2, Poglut3, Pola2, Poldip2, Pole, Pole4, Poll, Polr1c, Polr1e, Polr2a, Polr2d, Polr2m, Polr3d, Polr3f, Polr3k, Pon2, Pop4, Pou4f1, Pou6f2, Ppfia2, Ppihl, Ppil3,
Ppm1b, Ppm1g, Ppp1r13l, Ppp1r3f, Ppp2r1a, Ppp6c, Prcp, Prdx2, Prdx4, Prelid1, Prelid3b, Prickle2, Prim1, Prim2, Prkab2, Prkacb, Prkag1, Prkar1a, Prkar1b, Prkcq, Prkdc, Prkra, Prmt3, Prmt6, Prmt7,
Prnp, Prps1, Prpsap1, Prr22, Prrc1, Prrg1, Prrg3, Prss16, Prune1, Psap, Psat1, Psma1, Psmb10, Psmb4, Psmc3, Psmc3ip, Psmc4, Psmc6, Psmd1, Psmd13, Psmd2, Psmd6, Psmd7, Psme1, Psme2,
Psmg3, Pspc1, Ptbp2, Ptdss1, Ptgs1, Ptgs2, Ptp4a1, Ptp4a3, Ptpa, Ptpdc1, Ptpn21, Ptpn9, Ptpra, Ptprh, Pus1, Pvr, Qrsl1, Qsox1, Qsox2, Rab18, Rab21, Rab22a, Rab23, Rab2a, Rab2b,
Rab32, Rab33a, Rab39b, Rab44, Rab4b, Rab6a, Rab9b, Rabac1, Rabepk, Rabgap1, Racgap1, Rack1, Rad18, Rad23b, Rad51ap1, Raf1, Rag1, Rai2, Ran, Ranbp17, Rap1a, Rbbp4, Rbbp8, Rbis, Rbm11,
Rbm27, Rbm3, Rbm43, Rc3h2, Rcan3, Rcc1, Rcc1l, Rchy1, Rdh12, Rdh13, Rdm1, Rdx, Recql, Reep5, Relb, Relch, Reps1, Rfc2, Rfc3, Rfx6, Rgs13, Rgs19, Rgsl1, Rhno1, Rhpn2,
Ric8a, Rint1, Riok1, Riok3, Rlim, Rmc1, Rmi1, Rmp64, Rnaseh2b, Rnaseh2c, Rnasek, Rnasel, Rnf11, Rnf114, Rnf122, Rnf135, Rnf138rt1, Rnf168, Rnf170, Rnf2, Rnf208, Rnf217, Rnf225, Rnf26, Rnf41,
Rnf43, Rnpep, Rom1, Rp9, Rpa1, Rpa2, Rpia, Rpl18, Rpl7a, Rpl7l1, Rpp21, Rpp40, Rprm, Rps6ka6, Rps6kb1, Rpusd2, Rraga, Rragc, Rrm2b, Rrn3, Rrp15, Rrs1, Rsad2, Rsl1d1, Rsrp1,
Rtkn2, Rtl8a, Rtn3, Rtp4, Rufy1, Rufy3, Runx2, Rxylt1, S100b, S1pr5, Sack1b, Samd14, Samd9l, Samhd1, Sap30, Sar1a, Saraf, Sat2, Satb1, Sav1, Scaper, Sccpdh, Scfd1, Scg5, Scml2,
Scn3b, Scn9a, Scnn1a, Scrn2, Sctr, Sec22a, Sec22b, Sec23b, Sec24d, Sec61a2, Seh1l, Selenon, Sema3d, Sema4d, Senp5, Sephs1, Septin4, Serinc1, Serp1, Sfmbt2, Sgcb, Sgf29, Sgk2, Sgpl1, Sgsh,
Sh3bgrl, Sh3bp5, Sh3yl1, Shc1, Shcbp1, Shisa3, Shisa5, Shmt2, Shroom1, Sirt2, Sirt3, Skap2, Slain2, Slc12a2, Slc15a1, Slc16a3, Slc17a5, Slc18b1, Slc22a17, Slc25a16, Slc25a19, Slc25a24, Slc25a38, Slc25a46, Slc26a6,
Slc26a9, Slc27a2, Slc27a4, Slc30a5, Slc31a2, Slc34a3, Slc35e3, Slc35e4, Slc35f5, Slc37a3, Slc39a1, Slc44a4, Slc45a3, Slc4a10, Slc4a2, Slc5a5, Slc67a1, Slc67a2, Slc6a15, Slc75a1, Smad1, Smarcb1, Smc2, Smc4, Smim24,
Smoc1, Smpd1, Smu1, Smug1, Smyd2, Smyd4, Snap47, Snip1, Snrnp25, Snrnp48, Snrpb, Snx1, Snx10, Snx12, Snx16, Snx17, Snx2, Snx21, Snx4, Snx6, Snx7, Sod2, Sorbs3, Sord, Sowahc,
Sox11, Sox8, Spag6l, Spata1, Spata2, Spata7, Spc24, Spg7, Spint2, Spmap2l, Spmip8, Spns2, Spop, Sppl3, Spr, Sprn, Spryd7, Sqor, Sqstm1, Srebf1, Sri, Srp9, Srpk3, Srprb, Srsf11,
Srsf12, Srsf2, Srsf6, Ss18, Ss18l1, Ssbp1, Ssr4, St7, Stam2, Stambpl1, Stard7, Stat1, Stat5a, Stat6, Stil, Stimate, Stk3, Stk33, Stk36, Stmn2, Stn1, Stoml1, Stradb, Strap, Stum,
Stx12, Stx18, Stx7, Stxbp2, Sulf2, Sumf2, Sumo3, Surf1, Surf4, Susd1, Suv39h1, Suv39h2, Syde1, Syde2, Syn1, Syngr2, Syp, Sytl2, Tada1, Tada2a, Tada2b, Taf15, Taf2, Taf4b, Tagln3,
Taok3, Tapbpl, Tbc1d22b, Tbc1d8b, Tbca, Tbcb, Tbcc, Tbccd1, Tbkbp1, Tbl3, Tbpl1, Tcea2, Tcea3, Tceal3, Tceal5, Tceal8, Tceal9, Tcerg1, Tcf12, Tcf19, Tcfl5, Tcp1, Tcp11l2, Tcta, Tctn2,
Tdp1, Tdrd3, Tdrd5, Tedc1, Tekt5, Tet2, Tex9, Tfcp2, Tfpt, Tgfb1i1, Tgm1, Tgs1, Thbs1, Thbs2, Thnsl1, Thoc3, Thoc7, Thsd1, Thtpa, Thyn1, Tigar, Timm22, Timm50, Timp2, Tinf2,
Tiprl, Tjap1, Tlcd5, Tlr2, Tm7sf2, Tm7sf3, Tmc3, Tmc6, Tmcc3, Tmed5, Tmed7, Tmem115, Tmem117, Tmem123, Tmem126b, Tmem141, Tmem144, Tmem147, Tmem150a, Tmem150c, Tmem151a, Tmem154, Tmem165, Tmem169, Tmem177,
Tmem183a, Tmem19, Tmem218, Tmem237, Tmem268, Tmem278, Tmem42, Tmem43, Tmem59l, Tmem62, Tmem67, Tmem68, Tmem9, Tmem98, Tmem9b, Tmprss5, Tmtc4, Tmub1, Tmub2, Tmx1, Tnf, Tnfaip1, Tnfrsf11b, Tnfrsf13c, Tnip3,
Tnni1, Tnnt2, Tob2, Topors, Tor1aip2, Tox3, Tpbg, Tpd52, Tpm3, Tpp2, Tpx2, Tradd, Traf4, Tram1, Trappc14, Trappc3, Trappc9, Trim17, Trim26, Trim3, Trim32, Trip4, Trir, Trmt2b, Trnau1ap,
Trpc7, Trpv2, Trub2, Tsc22d2, Tsen34, Tsg101, Tsn, Tsnax, Tspan15, Tspan3, Tspan31, Tspan6, Ttc9c, Ttll1, Ttll12, Tuba1a, Tubb2a, Tubgcp2, Tuft1, Tusc1, Twf1, Twist1, Twsg1, Txk, Txndc15,
Txndc17, Txnl4a, Txnrd1, Tyw2, Uba1, Uba2, Uba3, Ubap1, Ubb, Ube2e3, Ube2h, Ube2l3, Ube2z, Ubxn4, Ubxn7, Uchl1, Uchl5, Uckl1, Ugdh, Unc13b, Unc45a, Unc50, Upf3a, Uqcrfs1, Uros,
Usf1, Usp14, Usp18, Usp22, Usp25, Usp39, Ust, Vax2, Vbp1, Vcp, Vdac3, Vezf1, Vezt, Vgll2, Vill, Vim, Vma21, Vmac, Vps26a, Vps28, Vps29, Vps35l, Vps37d, Vps4a, Vwa5b2,
Washc5, Wdpcp, Wdr1, Wdr26, Wdr43, Wdr44, Wdr55, Wdr59, Wdr72, Wdr76, Wdr83, Wdr91, Wdsub1, Wipf1, Wiz, Wls, Wrn, Wrnip1, Wt1, Wtip, Wwp2, Xaf1, Xirp1, Xpa, Xpnpep1,
Xpot, Xrcc2, Xrcc3, Xrcc5, Yeats4, Yipf5, Yipf6, Ykt6, Ywhae, Ywhag, Ywhaq, Zbtb33, Zbtb6, Zc3hav1, Zc4h2, Zcchc12, Zcchc17, Zcchc3, Zcchc8, Zdhhc16, Zdhhc2, Zfand2a, Zfand4, Zfand5, Zfand6,
Zfas1, Zfp30, Zfp37, Zfp64, Zfp90, Zfta, Zkscan1, Zmpste24, Znhit2, Znhit3, Zranb3, Zscan21, Zswim7, Zwilch, Zyx

Study: PMID:26900923
